# PPIL4

Organism: Homo sapiens
Source: CM4AI KOLF21J CRISPRi Gene Perturbation Atlas, Harmonizome

Up-regulated genes (300):
ACHE, ACP5, ADAM11, ADAM20, ADAM22, ADCY2, ADGRA2, ADH6, ADORA1, AKAP5, AKNAD1, ALDH3B1, ALX4, ANKRD24, ANKRD61, ANXA9, APOBEC3G, APOM, AQP4, ARFGEF3, ARHGAP20, ARID1B, ARL6IP1, ARPC5, ARRDC4,
ARSL, ATAD3C, ATG9B, ATP6V1G2, BBS5, BCAT1, BIK, BMP4, BMX, BRINP3, BRIP1, BTNL8, C11orf86, C16orf54, C1orf116, C1QL2, C2CD4C, C6orf163, CACNG1, CACNG4, CADM3, CATSPER4, CATSPERE, CCDC14, CCDC159,
CCDC89, CCNP, CD177, CDA, CEL, CERCAM, CFAP77, CHMP2B, CHTF8, CIDEA, CIMIP5, CLCF1, CNTNAP5, COBLL1, CPED1, CPHXL, CRADD, CSNK2A2IP, CTDSPL, CXCL1, CYP26B1, CYP51A1, DAO, DCAF12L1, DCAF12L2,
DEPDC4, DES, DHFR2, DIABLO, DNAI7, DST, DUS4L, DUSP13B, EIF4A2, ELOVL2, EOLA1, ERN2, EXOC3L1, EXOC3L4, FAM133A, FAM25A, FAM50A, FAM78B, FAM86B2, FAM89A, FBXL20, FBXO2, FBXO39, FGF20, FLNC,
FOXM1, FPGT, FSTL3, GABRA1, GAPDHS, GATAD1, GFOD1, GJD2, GNG3, GNMT, GNRHR, GOLGA6L4, GPR149, GPR83, GRHL1, GRIN3A, GULP1, GYS2, H1-6, H2BW1, HIGD1C, HIPK4, HLA-DMB, HNF1A, HRC,
HRH3, HTR1E, ICAM1, IL11, IL4I1, INO80E, INPP4B, INPPL1, IRAK4, ISG20L2, ISL1, ITPR2, ITSN1, KLK4, KRTAP13-4, LAMB3, LGALS7B, LIF, LMNTD1, LMX1A, LOC122539214, LRRC17, LRRC19, LRRC38, LSMEM2,
LYG2, LZTS3, MANSC4, MAP1A, MAP1LC3C, MAPK9, MARCHF1, MASP1, MLN, MLXIPL, MMAA, MRGBP, MROH6, MST1R, MUC1, MUCL3, MXD3, MXRA5, MYO16, MYO18B, MZB1, NAA60, NADSYN1, NEIL3, NENF,
NHEJ1, NICN1, NLRP1, NR2C1, NUTM2A, OPRL1, OR2AG1, OR2AG2, OVCH2, PACC1, PAH, PALS2, PANK4, PARD3, PARP15, PCDHGB7, PCSK2, PDE11A, PDE5A, PELI2, PEX12, PF4, PHYHIPL, PITX2, PKLR,
PKP2, PMP2, PNLDC1, PRKAR2B, PRSS36, PTAFR, PTGER1, RAB27B, RAB33A, RAB3A, RAB40A, RASAL1, RASGRP4, RBP2, RBP5, REM2, RENBP, RGS20, RHCG, RILPL1, RNASE1, RNF31, RP9, RSPH14, RUNDC3A,
S100A2, SCRT1, SDR42E2, SEMA4D, SEPTIN12, SFN, SFXN3, SH2D6, SLC13A5, SLC22A31, SLC22A9, SLC2A7, SLC35D3, SLC38A8, SLC45A3, SLC6A18, SLIT1, SMIM11, SMIM3, SNN, SNX25, SNX31, SNX9, SOD3, SOX30,
SP140L, SPATA1, SPDYE12, SPDYE2B, SPIN2A, STAT5A, STIMATE, STX8, SULT1C4, SUPT4H1, SV2B, SYCE1L, TBXAS1, TCEAL1, TEX19, TINCR, TLR7, TMEM132E, TMEM184A, TMEM200A, TMEM272, TMPO, TMPRSS11E, TMPRSS11F, TMSB15C,
TMUB1, TRDN, TRIM54, TRIM72, TRPA1, TRPC5OS, TSLIG3B, TTC13, TUBA4B, UBA7, UNC5A, UPK1B, UPK3B, USH1G, VCX, VIPR1, VIT, VPREB3, VSIG1, VWC2, YIPF1, ZBBX, ZNF17, ZNF223, ZSCAN12
